# Futibatinib_NCI-H1792

Organism: Homo sapiens
Source: Harmonizome dataset Tahoe Therapeutics Tahoe 100M Perturbation Atlas
Set type: drug perturbation
Association: gene-drug perturbation associations by differential expression of gene following drug perturbation
Measurement: gene expression by RNA-seq

Futibatinib perturbation in NCI-H1792 cell line (Tahoe Therapeutics)

Increased expression (100):
GAPDH, HSP90B1, VIM, FTH1, NAMPT, TMSB10, MT2A, RPLP1, FTL, CD44, HIF1A, EIF1, OSMR, RPS8, B2M, BASP1, RPS19, STC1, AKAP12, RPS6, PABPC1, GOLGA4, HSPA5, RPL23, MYC,
EEF2, YBX3, LOC112694756, PTMA, GPRC5A, LMAN1, PHLDA1, RPL36, RPL37, ANGPTL4, RPL37A, RPL34, AKAP9, RPS12, RNF24, RPS3, RPL31, SIPA1L1, RPL17-C18orf32, P4HB, RPL9, RPL12, COXFA4L3, RPL19, NDRG1,
RPL18, RPL32, RPL5, RPLP0, LOC102724023, CTNND1, H1-0, KLF6, KPNB1, RPL30, RACK1, RPS21, TPT1, RPS17, TFPI, OS9, RPS27, RPL13A, EREG, HSP90AB1, ZEB2, OGA, CYP1B1, HMGA1, IL1R1,
PNRC1, RPS29, CANX, RPS13, UGP2, MARCKS, S100A6, RPS16, HAS2, B4GALT5, PRRC2C, RPL11, SYAP1, ATP5MC2, NPC1, ECE1, PTP4A2, RPL35A, WDR45B, SEC61G, TAF1D, REL, HLA-B, UGCG, CAB39

Decreased expression (100):
PDE4D, ITPR1, FN1, SDK1, CDH13, AGAP1, GRB10, DPYD, HMGA2, CAMK1D, MAGI2, PSD3, NRG1, EFNA5, MAML3, MTSS1, GPC6, DST, USP34, MEF2A, LRMDA, CDK14, MACF1, ASPH, MSRB3,
KCNMA1, RAD51B, GBE1, APBB2, FBN1, HIVEP2, TAS2R14, TRIO, MECOM, ABCA1, SLC5A3, IMMP2L, TMTC1, OXR1, PRKCA, ATXN1, NHS, GALNT18, UBR5, SYT1, PRELID2, RAI14, SOD2, ZNF804A, FNDC3B,
PTK2, DIAPH2, ASCC3, PDLIM5, DIP2C, ABTB2, IGFBP3, TANC2, ANTXR2, AADAC, MAML2, ITGB3, ZSWIM6, DLG1, PLOD2, RASAL2, EDIL3, CUX1, GLIS3, CACNA2D3, ADAMTS6, JARID2, EGFR, ABL2, EFCAB13,
FAM20C, RABGEF1, EXT1, KCTD16, DTNA, PIAS2, THSD4, CLIC4, GREB1L, CFAP20DC, LPP, HDAC4, RBMS3, TRPS1, COL7A1, TBC1D22A, SUMF1, INTS6, UBE2E2, PEAK1, ASAP1, ERRFI1, NAV1, TMEM165, FNIP1
